Compound: ciclopirox
Species: Homo sapiens
Database: DSigDB
Evidence: expression signature from Connectivity Map microarrays

Down in HL60 cells (61):
CTSZ, NR2F2, MKI67, MID1, PIGV, TOP2A, PSRC1, BTN3A2, CDC20, APP, CCNF, TRIM66, TAF15, TMEM63A, CENPF, LILRA2, BCL11A, BTN3A3, FUCA1, PLK1, RETREG2, ERLIN1, TRIM14, ERI2, BUB1,
CACNA2D3, NFE2, NUDT6, B3GNT2, SLA, IFT25, SLC35F6, BIRC5, CBFA2T3, GTSE1, CEP68, ARHGAP25, CRYBG1, CCR2, C11orf21, GPR18, ADRB2, BTN3A1, TMT1A, CENPA, CDCA3, ALDH3A2, IRF8, TGM5, FANCF,
CDKN2C, FUT7, CD244, CCNB1, CALHM2, SELPLG, DLGAP5, GFI1, KIF20A, TPP1, INAVA

Up in HL60 cells (177):
ADAMTS1, ADM, ARC, ARID5A, ATF3, ATP2B1, BAMBI, BHLHE40, BTG2, C21orf91, C6orf62, CCL3, CCL3L1, CCL3L3, CCL4, CD69, CD83, CDKN1A, CRYBB2, CRYBB2P1, CXCL2, CXCL8, DDIT3, DDX3X, DNAJA1,
DNAJB1, DUSP1, DUSP10, DUSP2, DUSP5, DUSP8, EFNB2, EGLN1, EGR1, EGR2, EGR3, EGR4, EIF5, ENAH, ETS2, F3, FAM53C, FOS, FOSB, FOSL1, FOSL2, FTH1, GADD45A, GADD45B, GINS4,
GNAS, GYS1, HBEGF, HCAR3, HEXIM1, HILPDA, HMGCR, HMGCS1, ICAM1, IER2, IER3, IL1B, IL23A, ING1, INHBE, INSIG1, IRGQ, JUN, JUNB, JUND, KDM3A, KDM6A, KHDRBS1, KLF4, KLF6,
LDLR, LPIN1, LRRC23, MAFB, MAFF, MAP1LC3B, MCL1, ME1, MT1E, MT1F, MT1G, MT1H, MT1HL1, MT1M, MT1P3, MT1X, MT2A, MYLIP, NAMPT, NEU1, NFIL3, NFKB2, NFKBIA, NFKBIE, NFYA,
NR4A3, NRP1, NSDHL, NXF1, PDK1, PFKFB3, PHLDA1, PHLDA2, PIGA, PLIN2, PLK3, PLOD2, PMAIP1, PPIF, PPP1R15A, PTGER4, PTGS2, PTP4A1, PTX3, REL, RELB, RGS1, RGS16, RGS2, RHOB,
RIT1, RLF, RND1, RNMT, RPL13P5, RRAGA, RYBP, SAT1, SC5D, SDC4, SEC24A, SEC24D, SERPINB2, SGK1, SKIL, SLC2A1, SLC2A14, SLC2A3, SLC2A6, SLC30A1, SLC6A10P, SLC6A8, SLC9A1, SNAI1, SOCS1,
SQLE, SQSTM1, STC2, TCF7L2, TEX14, TIPARP, TNFAIP3, TNFAIP6, TNFRSF10B, TNFSF9, TRAF1, TREM1, TRIB1, TRIM38, TUBB2A, TUFT1, TWF1, UPP1, VEGFA, WSB1, ZBTB10, ZFAND5, ZFP36, ZNF10, ZNF24,
ZNF430, ZNF654

Down in MCF7 cells (67):
ARHGAP11A ARHGAP19 ARMCX1 ASPM ATF7IP AURKA BORA BRINP3 BUB1 BUB1B CCNB1 CCNF CDC20 CDC25C CDCA3 CDCA8 CENPA CENPE CENPF CYP1B1 DEPDC1 DLGAP5 GTSE1 H1-0 H2AJ
H4C1 H4C11 H4C12 H4C13 H4C14 H4C15 H4C16 H4C2 H4C3 H4C4 H4C5 H4C6 H4C8 H4C9 HJURP HMMR HSPA1A HSPA1B KIF14 KIF18A KIF18B KIF20A KIF23 KIF2C MKI67
MSX2 NCALD NCAPG NDC80 OVOL2 PIMREG PLK1 PSRC1 SLC35F6 TACC3 TOP2A TPX2 TRMU TROAP TTK UBE2C ZNF165

Up in MCF7 cells (103):
- ADM (adrenomedullin)
- AK4 (adenylate kinase 4)
- ALDOC (aldolase, fructose-bisphosphate C)
- ANGPTL4 (angiopoietin like 4)
- ANKRA2 (ankyrin repeat family A member 2)
- ANKZF1 (ankyrin repeat and zinc finger peptidyl tRNA hydrolase 1)
- APAF1 (apoptotic peptidase activating factor 1)
- ATF3 (activating transcription factor 3)
- BHLHE40 (basic helix-loop-helix family member e40)
- BIK (BCL2 interacting killer)
- BNIP3 (BCL2 interacting protein 3)
- BNIP3L (BCL2 interacting protein 3 like)
- BTG1 (BTG anti-proliferation factor 1)
- BTG2 (BTG anti-proliferation factor 2)
- CCNG2 (cyclin G2)
- CDKN1A (cyclin dependent kinase inhibitor 1A)
- CEL (carboxyl ester lipase)
- CHAC1 (ChaC glutathione specific gamma-glutamylcyclotransferase 1)
- DDIT4 (DNA damage inducible transcript 4)
- DPYSL4 (dihydropyrimidinase like 4)
- EEF1AKMT3 (EEF1A lysine methyltransferase 3)
- EFNA3 (ephrin A3)
- EGFR (epidermal growth factor receptor)
- EGLN1 (egl-9 family hypoxia inducible factor 1)
- EGLN3 (egl-9 family hypoxia inducible factor 3)
- ENO2 (enolase 2)
- ERO1A (endoplasmic reticulum oxidoreductase 1 alpha)
- FAM162A (family with sequence similarity 162 member A)
- FAS (Fas cell surface death receptor)
- FBXO16 (F-box protein 16)
- FOS (Fos proto-oncogene, AP-1 transcription factor subunit)
- FOSL1 (FOS like 1, AP-1 transcription factor subunit)
- FOXD1 (forkhead box D1)
- GADD45A (growth arrest and DNA damage inducible alpha)
- GBE1 (1,4-alpha-glucan branching enzyme 1)
- GDF15 (growth differentiation factor 15)
- GPR87 (G protein-coupled receptor 87)
- GYS1 (glycogen synthase 1)
- HILPDA (hypoxia inducible lipid droplet associated)
- HK2 (hexokinase 2)
- IGFBP3 (insulin like growth factor binding protein 3)
- INSIG2 (insulin induced gene 2)
- KDM3A (lysine demethylase 3A)
- KDM4B (lysine demethylase 4B)
- LIF (LIF interleukin 6 family cytokine)
- LOXL2 (lysyl oxidase like 2)
- LY6D (lymphocyte antigen 6 family member D)
- MAFF (MAF bZIP transcription factor F)
- MDM2 (MDM2 proto-oncogene)
- MIR612 (microRNA 612)
- MPZL2 (myelin protein zero like 2)
- MT1F (metallothionein 1F)
- MT1G (metallothionein 1G)
- MT1H (metallothionein 1H)
- MT1HL1 (metallothionein 1H like 1)
- MT1P3 (metallothionein 1 pseudogene 3)
- MT1X (metallothionein 1X)
- MT2A (metallothionein 2A)
- MXI1 (MAX interactor 1, dimerization protein)
- NDRG1 (N-myc downstream regulated 1)
- NEAT1 (nuclear paraspeckle assembly transcript 1)
- NOL3 (nucleolar protein 3)
- NUPR1 (nuclear protein 1, transcriptional regulator)
- ORAI3 (ORAI calcium release-activated calcium modulator 3)
- OSMR (oncostatin M receptor)
- P4HA1 (prolyl 4-hydroxylase subunit alpha 1)
- P4HA2 (prolyl 4-hydroxylase subunit alpha 2)
- PDK1 (pyruvate dehydrogenase kinase 1)
- PFKFB3 (6-phosphofructo-2-kinase/fructose-2,6-biphosphatase 3)
- PGK1 (phosphoglycerate kinase 1)
- PGM1 (phosphoglucomutase 1)
- PIAS2 (protein inhibitor of activated STAT 2)
- PKM (pyruvate kinase M1/2)
- PLAUR (plasminogen activator, urokinase receptor)
- PLOD2 (procollagen-lysine,2-oxoglutarate 5-dioxygenase 2)
- PMAIP1 (phorbol-12-myristate-13-acetate-induced protein 1)
- PNRC1 (proline rich nuclear receptor coactivator 1)
- PPFIA4 (PPFI scaffold protein A4)
- PPME1 (protein phosphatase methylesterase 1)
- RAB20 (RAB20, member RAS oncogene family)
- RNF19B (ring finger protein 19B)
- RRAGD (Ras related GTP binding D)
- SERPINF1 (serpin family F member 1)
- SESN1 (sestrin 1)
- SFXN3 (sideroflexin 3)
- SH2B2 (SH2B adaptor protein 2)
- SLC2A1 (solute carrier family 2 member 1)
- SLC7A11 (solute carrier family 7 member 11)
- SPAG4 (sperm associated antigen 4)
- SPRY1 (sprouty RTK signaling antagonist 1)
- STC1 (stanniocalcin 1)
- TLCD3A (TLC domain containing 3A)
- TMEM45A (transmembrane protein 45A)
- TNFAIP8 (TNF alpha induced protein 8)
- TNFRSF10B (TNF receptor superfamily member 10b)
- TNIP1 (TNFAIP3 interacting protein 1)
- VEGFA (vascular endothelial growth factor A)
- VLDLR (very low density lipoprotein receptor)
- WSB1 (WD repeat and SOCS box containing 1)
- YEATS2 (YEATS domain containing 2)
- ZNF292 (zinc finger protein 292)
- ZNF395 (zinc finger protein 395)
- ZNF654 (zinc finger protein 654)

Down in PC3 cells (17):
- CSNK1D (casein kinase 1 delta)
- CYP1B1 (cytochrome P450 family 1 subfamily B member 1)
- SETD1B (SET domain containing 1B, histone lysine methyltransferase)
- SLC35F6 (solute carrier family 35 member F6)
- HOXA10-HOXA9 (HOXA10-HOXA9 readthrough)
- CENPA (centromere protein A)
- NUFIP1 (nuclear FMR1 interacting protein 1)
- CXCL1 (C-X-C motif chemokine ligand 1)
- TAF7 (TATA-box binding protein associated factor 7)
- ZNF274 (zinc finger protein 274)
- KIAA0485
- MIR196B (microRNA 196b)
- HSPBAP1 (HSPB1 associated protein 1)
- CDC25B (cell division cycle 25B)
- HOXA9 (homeobox A9)
- PTGER4 (prostaglandin E receptor 4)
- PLAU (plasminogen activator, urokinase)

Up in PC3 cells (98):
DPYSL4, FBXO42, DUSP1, CDKN1A, ADAM8, WSB1, GYS1, ANGPTL4, PLAGL1, INSIG2, DTNA, PIAS2, NOX5, ELF3, PDLIM2, HK2, DDX41, CXCL8, AK4, PDGFA, GADD45B, TENT5A, PLIN2, KDM3A, PFKFB4,
P4HA2, STC2, ZBTB1, FAM13A, SPAG4, MAFF, CCNG2, CITED2, CA12, GLRX, GDF15, ANKZF1, STC1, HCG4, ITPR1, ALDOC, NOL3, ARG2, MXI1, RAB20, KLF4, PPP2R5B, EFNA3, CHAC1, BHLHE40,
SLCO4A1, CA9, TMEM45A, PLOD2, KDM4B, SAMD4A, VEGFA, ATF3, ZNF395, SLC2A1, RIT1, PTX3, TMEM74B, GRB10, SLC43A3, BEND5, BNIP3L, PLEKHA2, RNF24, IGFBP3, PDGFB, EPHB3, TRIM9, PFKFB3, EGLN1,
BTG1, CXCR4, PDK1, DDIT4, SLC16A3, ENO2, HILPDA, ITGB4, CCNE2, PNRC1, BIK, RASSF2, GPRC5A, ACKR3, SRD5A3, CHSY1, ZNF654, NDRG1, ADM, PPFIA4, DEPP1, FBXO16, PDLIM4
